Gene list: BRD-K08417745_SID 26681509_A375_6.0_h_88.8_um
Species: Homo sapiens
Database: Harmonizome dataset LINCS L1000 CMAP Signatures of Differentially Expressed Genes for Small Molecules
Set type: small molecule perturbation
Association: gene-small molecule associations by differential expression of gene following small molecule perturbation
Measurement: gene expression by L1000 assay

Increased expression (21):
- AARS1 (alanyl-tRNA synthetase 1)
- AKR1B10 (aldo-keto reductase family 1 member B10)
- ANKRD10 (ankyrin repeat domain 10)
- ATF4 (activating transcription factor 4)
- CD55 (CD55 molecule (Cromer blood group))
- CEBPG (CCAAT enhancer binding protein gamma)
- DDIT3 (DNA damage inducible transcript 3)
- GADD45A (growth arrest and DNA damage inducible alpha)
- GLRX (glutaredoxin)
- HERPUD1 (homocysteine inducible ER protein with ubiquitin like domain 1)
- HMGCS1 (3-hydroxy-3-methylglutaryl-CoA synthase 1)
- ME1 (malic enzyme 1)
- NQO1 (NAD(P)H quinone dehydrogenase 1)
- NUPR1 (nuclear protein 1, transcriptional regulator)
- PMAIP1 (phorbol-12-myristate-13-acetate-induced protein 1)
- SLC38A1 (solute carrier family 38 member 1)
- TRIB3 (tribbles pseudokinase 3)
- TXNRD1 (thioredoxin reductase 1)
- VWF (von Willebrand factor)
- WARS1 (tryptophanyl-tRNA synthetase 1)
- XBP1 (X-box binding protein 1)

Decreased expression (11):
- CYP4B1 (cytochrome P450 family 4 subfamily B member 1)
- ERBB3 (erb-b2 receptor tyrosine kinase 3)
- AURKA (aurora kinase A)
- CCND1 (cyclin D1)
- CEMIP2 (cell migration inducing hyaluronidase 2)
- SOX2 (SRY-box transcription factor 2)
- EREG (epiregulin)
- RRS1 (regulator of ribosome synthesis 1)
- ALCAM (activated leukocyte cell adhesion molecule)
- QDPR (quinoid dihydropteridine reductase)
- 1060P11.3
